# etilefrine-4590

Organism: Homo sapiens
Source: Harmonizome dataset CMAP Signatures of Differentially Expressed Genes for Small Molecules
Set type: small molecule perturbation
Association: gene-small molecule associations by differential expression of gene following small molecule perturbation
Measurement: gene expression by microarray

Increased expression (100):
- TRIM29 (tripartite motif containing 29)
- STAT2 (signal transducer and activator of transcription 2)
- KIAA1654
- CEMIP (cell migration inducing hyaluronidase 1)
- ABCG1 (ATP binding cassette subfamily G member 1)
- PTGFR (prostaglandin F receptor)
- PDE4B (phosphodiesterase 4B)
- JAK2 (Janus kinase 2)
- LRRC37A4P (leucine rich repeat containing 37 member A4, pseudogene)
- MAP7 (microtubule associated protein 7)
- TBL1X (transducin beta like 1 X-linked)
- OSBP2 (oxysterol binding protein 2)
- APBB1 (amyloid beta precursor protein binding family B member 1)
- PTGES (prostaglandin E synthase)
- NCAPH2 (non-SMC condensin II complex subunit H2)
- PHF14 (PHD finger protein 14)
- TNFSF15 (TNF superfamily member 15)
- PTGS2 (prostaglandin-endoperoxide synthase 2)
- ETV1 (ETS variant transcription factor 1)
- PRR5 (proline rich 5)
- STC1 (stanniocalcin 1)
- C5 (complement C5)
- FLJ42627 (uncharacterized LOC645644)
- ENTPD7 (ectonucleoside triphosphate diphosphohydrolase 7)
- CLDN8 (claudin 8)
- ZNF219 (zinc finger protein 219)
- DNASE1L3 (deoxyribonuclease 1L3)
- RNGTT (RNA guanylyltransferase and 5'-phosphatase)
- KRIT1 (KRIT1 ankyrin repeat containing)
- EYA3 (EYA transcriptional coactivator and phosphatase 3)
- IL33R (interleukin 33 receptor)
- ITPR2 (inositol 1,4,5-trisphosphate receptor type 2)
- CD24 (CD24 molecule)
- B4GALT1 (beta-1,4-galactosyltransferase 1)
- ABCA1 (ATP binding cassette subfamily A member 1)
- TTC39A (tetratricopeptide repeat domain 39A)
- OXCT2 (3-oxoacid CoA-transferase 2)
- ZNF37BP (zinc finger protein 37B, pseudogene)
- BMP2 (bone morphogenetic protein 2)
- CLEC11A (C-type lectin domain containing 11A)
- TTC38 (tetratricopeptide repeat domain 38)
- PDE4D (phosphodiesterase 4D)
- ARHGEF2 (Rho/Rac guanine nucleotide exchange factor 2)
- RBM34 (RNA binding motif protein 34)
- HBEGF (heparin binding EGF like growth factor)
- ABCB9 (ATP binding cassette subfamily B member 9)
- IGL (immunoglobulin lambda locus)
- ADAMTS1 (ADAM metallopeptidase with thrombospondin type 1 motif 1)
- SERPINB3 (serpin family B member 3)
- KCNJ2 (potassium inwardly rectifying channel subfamily J member 2)
- OAS1 (2'-5'-oligoadenylate synthetase 1)
- KLHL28 (kelch like family member 28)
- CD55 (CD55 molecule (Cromer blood group))
- SERPIND1 (serpin family D member 1)
- PTP4A1 (protein tyrosine phosphatase 4A1)
- AQP3 (aquaporin 3 (Gill blood group))
- PDS5A (PDS5 cohesin associated factor A)
- IL33 (interleukin 33)
- PALM (paralemmin)
- CAMK4 (calcium/calmodulin dependent protein kinase IV)
- SLC7A5 (solute carrier family 7 member 5)
- CREM (cAMP responsive element modulator)
- MUC5AC (mucin 5AC, oligomeric mucus/gel-forming)
- TGFB2 (transforming growth factor beta 2)
- EPAS1 (endothelial PAS domain protein 1)
- SIRT4 (sirtuin 4)
- GK (glycerol kinase)
- BCL2A1 (BCL2 related protein A1)
- RARRES2 (retinoic acid receptor responder 2)
- IL1R2 (interleukin 1 receptor type 2)
- PTHLH (parathyroid hormone like hormone)
- DUSP1 (dual specificity phosphatase 1)
- PDGFRA (platelet derived growth factor receptor alpha)
- SPTBN1 (spectrin beta, non-erythrocytic 1)
- S100P (S100 calcium binding protein P)
- DMBT1 (deleted in malignant brain tumors 1)
- IL11 (interleukin 11)
- RGS12 (regulator of G protein signaling 12)
- CXCL2 (C-X-C motif chemokine ligand 2)
- GK3 (glycerol kinase 3)
- AKAP12 (A-kinase anchoring protein 12)
- TM4SF1 (transmembrane 4 L six family member 1)
- ARNT2 (aryl hydrocarbon receptor nuclear translocator 2)
- N4BP2L2-IT2 (N4BPL2 intronic transcript 2)
- SMOX (spermine oxidase)
- LIG3 (DNA ligase 3)
- TBC1D30 (TBC1 domain family member 30)
- KRT17 (keratin 17)
- WHRN (whirlin)
- CTH (cystathionine gamma-lyase)
- PIP5K1A (phosphatidylinositol-4-phosphate 5-kinase type 1 alpha)
- DOK5 (docking protein 5)
- SCEL (sciellin)
- ISG20 (interferon stimulated exonuclease gene 20)
- GPRC5A (G protein-coupled receptor class C group 5 member A)
- ITPR1 (inositol 1,4,5-trisphosphate receptor type 1)
- PITPNC1 (phosphatidylinositol transfer protein cytoplasmic 1)
- SAT1 (spermidine/spermine N1-acetyltransferase 1)
- LYPD3 (LY6/PLAUR domain containing 3)
- PLA2G4A (phospholipase A2 group IVA)

Decreased expression (96):
ABHD17B, ABL2, ADGRB2, ADRB2, ARHGEF1, ARHGEF17, ASAP1-IT1, BEND5, BTF3P12, C14orf93, CASZ1, CCN2, CDKN2AIP, CDON, CINP, CLCA1, CNNM4, COPG2IT1, CPNE7, CSF1R, DDX51, DRC4, FBXL7, FJX1, FURIN,
G0S2, GBX2, GIT1, GNAZ, GPATCH2, GPRIN2, GRAMD1C, GUSBP3, H2BC17, H4C5, HDAC9, HOXB9, INHBB, KIAA0513, LDAF1, LIG4, LIME1, LINC00597, LMCD1, MEGF8, MFSD6, MGP, MRNIP, MYL5, MYO1F,
NOCT, NPY1R, NT5M, OLFML2A, OR2F1, PDE12, PDE6B, PDK4, PLA2G15, PLAAT4, POLH, PROX1, PTGER2, PTX3, PXDC1, RGS17, RNF126P1, RNF19A, RNPEPL1, RUNDC3B, SCG5, SCGB2A2, SERPINE1, SLC14A1, SLC25A28,
SLC3A1, SLC9A2, SOBP, SPEG, SYNPO, SYT17, TEAD3, THRAP3, TOM1, TSC22D4, TSPAN2, TUBA3C, TUBG2, TUT1, UBTD1, WNT7A, ZMAT5, ZNF253, ZNF343, ZNF385D, ZNF671
